Set: BRD-A54880345_-666_MCF7_6.0_h_10.0_um
Species: Homo sapiens
Database: Harmonizome dataset LINCS L1000 CMAP Signatures of Differentially Expressed Genes for Small Molecules
Set type: small molecule perturbation
Association: gene-small molecule associations by differential expression of gene following small molecule perturbation
Measurement: gene expression by L1000 assay

Increased expression (7):
C6orf62, CD24, CDKN1C, H2BC5, MEF2C, MKNK1, SLC3A1

Decreased expression (10):
- KLF9 (KLF transcription factor 9)
- HLA-B (major histocompatibility complex, class I, B)
- PI3 (peptidase inhibitor 3)
- NFIB (nuclear factor I B)
- AKAP12 (A-kinase anchoring protein 12)
- SPARCL1 (SPARC like 1)
- CAST (calpastatin)
- STEAP3 (STEAP3 metalloreductase)
- ATP6V0E2 (ATPase H+ transporting V0 subunit e2)
- ID1 (inhibitor of DNA binding 1)
